Organism: Mus musculus
Source: Enrichr library RNAseq Automatic GEO Signatures Mouse
Set type: genes differentially expressed between conditions of a GEO RNA-seq study

Up-regulated or higher (250):
St3gal4, Pmepa1, Ms4a7, Gm12663, Npc1, Nlgn2, Pdgfrb, Nup205, F13a1, Rplp0, Colec12, Stim2, Tgfb1, Frmd4a, S1pr2, Marcksl1, Praf2, Slfn2, Angptl2, Etv4, Ednra, Lipa, Cerk, Nes, Ext1,
Foxm1, Chst14, Fscn1, Tpm3, Ybx3, Sipa1, Mrc2, Postn, LHFP, Lmna, Cmtm3, Col1a1, Sh3pxd2b, Fbln2, Gja1, Elf4, Spats2, Efemp2, Fcgr3, Anxa1, Rnd3, Stab1, Sdc2, Ctsz, Fstl1,
4930579G24Rik, Laptm5, Cdkn2a, Gm10243, Itpripl2, Vcan, S100a4, Adamts14, Ppic, Sparc, Ptp4a1, F2r, Inpp5d, Top2a, Plat, Sh3bp2, Bak1, Asap1, Emp3, Mgat5, Pld1, Igfbp4, Tmsb10, Serpinf1, Ankrd50,
Thbs1, Col5a1, Rpl35a-ps6, Map4, Capn2, Ctss, Ikbip, Mcm7, Hycc1, Col5a2, Fgfr1, Pcdhgc3, Ppp1r18, Plek, Dusp6, Igsf8, Plxna1, C5ar1, Cd68, Lgals1, Gdpd3, Fyb1, Wipf1, Arhgef2, S100a10,
Robo1, Lrp1, Tlr2, Col3a1, Fmnl2, Col4a1, Psmb8, Cd63, Csf1, Soat1, Pcolce, Has2, Socs5, Col1a2, Auts2, Mex3b, Clec5a, Ctsl, Mrc1, Ncs1, Acvr1, Gm20458, Gm3555, Kirrel1, Antxr2,
Sdc3, Xaf1, Tgfbi, Loxl2, Adcy7, Adam17, Fcgr2b, Ncf1, Crtap, Mgat1, Fmnl3, Msn, Pdgfra, Ahcy, Fhl2, Dbf4, Mxra8, Fkbp10, Cd300lb, Thbs2, Bmp1, Septin11, Col4a2, Rpl35a-ps2, Itgb2,
Sh3pxd2a, Serpinh1, Adamts4, Tmem132a, Mtcl2, Cemip2, Havcr2, Dlgap5, Mmp3, Slit2, Fn1, Plod3, Synpo, C1qc, Hspg2, Rhoc, Ccdc88a, Cttnbp2nl, Oaf, Mpeg1, Ywhag, Elk3, Lamc1, Myo1e, Sfr1,
Rap2b, Prrx1, Mmp14, Ccn1, Fat1, Mmp19, Csf1r, Htra1, Rtn4, Tnfaip2, Map4k4, Nckap1l, Cenpa, Rai14, Fxyd5, Axl, Gm38356, C3ar1, Fbn1, Thy1, Itga5, Fam3c, Bhlhe40, Tnfrsf1b, Coro1c,
Loxl3, Cep170, Atp8b2, Arsa, Lgmn, Tram2, Ecm1, Plod1, Rpl35a-ps4, Cfap43, Il4ra, Rbpj, Emp1, Pld4, Pofut2, Col6a3, Pdpn, Dse, Diaph3, Grem1, Tlr13, Spp1, Ccn4, Tmem184b, Ca13,
Itgav, Limd2, Slc39a6, Nrep, Ets1, Cep250, 5031439G07Rik, Lyz2, Rpl35a-ps3, Vim, Dpep2, Tmem106a, Chst11, Ran, C1qb, Cd44, C1qa, Nid1, Eno1, Tnfrsf12a, Lgals3, Frrs1, Dpysl3, Troap, S100a11

Down-regulated or lower (250):
2210409E12Rik, 9330151L19Rik, 9530002B09Rik, Abcg4, Abhd12, Abhd14b, Acad8, Acrv1, Acsl1, Acta1, Actg2, Adck5, Adhfe1, Akr1b1, Aktip, Aldh6a1, Anapc13, Ankrd24, Araf, Arfgap3, Arhgap8, Asb16, Asic2, Atp6v0a1, Atp6v1c2,
AU040320, Azgp1, BC003331, BC017158, Bcas3, Bckdha, Bckdk, Bglap3, Bhlha15, Bkgd, C1rb, C1s2, Cacfd1, Cd46, Cd59a, Cds2, Cecr2, Cfap68, Chka, Cnpy2, Cog7, Col4a3, Col4a4, Crip2, Csrp1,
Scp2, Cyb561, D930048N14Rik, Dbt, Deptor, Derl3, Des, Dgcr6, Dixdc1, Dnajb9, Dnajc10, Dpp4, Eaf2, Echdc2, Edem2, Eef2k, Egf, Ehhadh, Ern1, Erp44, Etnk2, Fam174b, Fcgbpl1, Fkbp2, Fpgs,
Gata2, Gata3os, Glb1l3, Gm10163, Gm10240, Gm1110, Gm12872, Gm12876, Gm13370, Gm15772, Gm17131, Gm18348, Gm20521, Gm27218, Gm29427, Gm4149, Gm42669, Gm44973, Gm45038, Gm5733, Gm6882, Gm8199, Gm9625, Gm9726, Gm973,
Gnmt, Gpd1l, Gpha2, Gpld1, Gpt2, Grk1, Gsdma, Gsdma3, Gstm2, Gstz1, Guk1, Herpud1, Hsd17b8, Hsdl2, Ints6l, Iqgap2, Irs4, Isl1, Itpk1, Ivd, Jmjd8, Kcng1, Kiss1, Klf15, Kyat1,
Lamtor2, Larp1b, Leng8, Lipe, Luzp2, Lysmd1, Lyz3, Macrod1, Magix, Man1a, Mccc2, Mdh1, Meis1, Mettl27, Mia2, Mien1, Mmut, Mrap2, Mrgpra6, Mrgprc3-ps, Mrgprc7-ps, Ms4a5, Msra, Mt3, Myh11,
Myl9, Mylk, Ncdn, Ndufa1, Nkx3-1, Npy6r, Nxpe3, Ogfod2, Olfm1, Os9, Osbpl2, Osbpl6, P4htm, Paip2b, Pals1, Pate9, Pbsn, Pccb, Pcmtd1, Pcp4l1, Pdia6, Pex11g, Pfkfb4, Pgm2l1, Phyh,
Pla2g12a, Pmm2, Pnisr, Ppp4r1l-ps, Prdx6, Prdx6-ps2, Prodh, Psen2, Psenen-ps, Pygm, Rab3d, Rassf3, Retnla, Rnf167, Rnf5, Rpl36al, Rpl9-ps7, Rps3a2, Rps3a3, Satb1, Sec11c, Sema4a, Sgms2, Sgpp1, Sh3glb2,
Shh, Sil1, Slc16a7, Slc25a23, Slc25a28, Slc25a29, Slc25a42, Slc26a3, Slc33a1, Slc9a2, Smad9, Sorbs1, Sorbs2, Spag17, Srek1, Stat5a, Stim1, Stk39, Stxbp2, Sult1e1, Suox, Synpo2, Tc2n, Tcaf2, Tcta,
Tent5c, Tesk2, Tgm4, Tk2, Tmbim4, Tmod4, Tpm2, Tpm3-rs7, Trabd, Trim68, Tspan13, Tspan15, Tspyl2, Ttc38, Ufl1, Vamp1, Vamp2, Wars1, Xk, Yipf2, Zdhhc3, Zfp488, Zfp654, Zfp697, Zscan26

Set: Transdifferentiation Resistance Castration-Resistant Prostate GSE92721 8
Study: GSE92721
